Organism: Mus musculus
Source: Enrichr library Gene Perturbations from GEO
Set type: genes differentially expressed after knockdown, knockout, mutation or overexpression of the named gene
Resource: http://www.ncbi.nlm.nih.gov/geo/

Up-regulated or higher (425):
Pfas, Gm10268, Sema4d, Cd53, Gm19579, Mettl9, Asf1b, Atp5f1b, Gm4076, Rgs1, Gm13363, Ube2c, Erh, Birc3, Zfp367, U2surp, Jchain, Hnrnpc, Pdha1, Igkv6-23, Dek, Lrrc40, Psma4, Snhg1, Ghitm,
Nr4a1, Sec11c, Lyrm4, Camp, Lsm3, GM20253, Tdg, Psmb7, Med7, Btg1, Cks1b, Taf5, Gng10, Zfand6, Dennd4a, Cggbp1, Rpl6, Cops2, Dhx15, Ctsg, Dynlt1a, 2310050P20Rik, Cdk6, Syncrip, Rasgef1b,
Atp5f1e, A430102J17Rik, Sf3b1, Brd9, Eif4a1, Fbxl14, Dpysl2, Rpl9, Psip1, Gpbp1l1, Snx5, Adgrl4, Gar1, Cxcr4, Ccnt1, Erbin, Lmna, Rps9, Klf6, Arrdc3, Rnf111, Psma2, Bhlhe40, Igkv1-117, Vps26a,
Cd34, Mcpt8, Pgam1, Uqcrh, Zbtb6, Map3k1, Ddx4, Malt1, Sec61g, Mtm1, Smim3, Abracl, Casp7, Anp32e, Tshz3, Eif2s1, Ctla2a, Arcn1, Ppp1cb, Fosb, Tuba1a, Set, Hspe1, Psmd14, Gnl3,
Nfkbia, Rabgef1, Prc1, Plek, Clic4, Tm9sf3, Sms, Hmgn2-ps1, Ube2g1, Npm1, Rpl22l1, Ciao2a, Cyb5a, Coq10b, Gtf2a2, Pmaip1, Fabp5, Insig1, Vmp1, LOC100505087, Cep20, Laptm4a, Ddx5, Coxfa4l3, Haus3,
Xist, 1200015M12Rik, Capza1, Suz12, Smg7, B230337E12Rik, Pclaf, Hint1, Rps3, Rplp0, Rlim, Snrpg, Csgalnact2, Eif1a, Fnip1, Gsr, C80258, Thbs1, Ddit4, Macroh2a1, Hnrnph1, 3930401B19Rik, Tcea1, Gpr171, Psma7,
Tyms, 1200016E24RIK, Eif1ax, Jmjd1c, Hmgb2, H3f3b, Sacm1l, Etv6, Larp4, Dhcr7, Rock1, Rpia, Ubc, Anp32b, Tor1aip1, Igkv9-120, Tmed7, Rbis, Cbx3, Mex3c, Gm11847, Atp6v0e, Tial1, Cd44, 2600001M11Rik,
GM3601, Rsl24d1, Cdc42, Fos, Amd1, Ahnak, Ear12, Naa50, B4galt5, Mir1931, Mapk6, Rbms1, Hnrnph2, Mcl1, Cwc15, Gm5805, Thbd, Fem1c, Ms4a3, Zfp36l1, Arfip1, S100a8, Slc71a2, Btf3, Eif2s3x,
Arpc3, Elovl5, Gna13, Rhob, Cxcl2, C030046G05, Rps15, Rc3h1, Marcksl1, Ppp1r12a, Ptges3, Rbm3, Dusp5, Cdk17, Hprt1, Gm5526, Ctla2b, Wdr82, Snrpe, 5830469G19Rik, Tmsb10, Rap2c, Tes3-ps, GM20249, Atp11b,
Tes, Mdh1, Atp5mk, Lgals1, Actr2, Nap1l1, Stt3b, AI314760, Zfp36, Fli1, Micu2, Idh1, Nkg7, Rab18, Ssr3, Pcna, Tmsb4x, Gm10269, Srp54a, Ahcy, Sh3bgrl, Atf1, Gm10221, Ankrd13a, Prmt5,
Mat2a, Srp9, Atp5mj, Sar1b, Dcaf13, Cct6a, Pfdn5, Morf4l2, Osbpl8, Srsf6, Dntt, Cetn3, Tfdp1, Birc5, Dnajb11, Plac8, Snapc1, LOC100505062, Gm2710, Nfkbiz, Eeig2, Rplp1, Actr3, Tcp1, Ifrd1,
Sub1, Tent4b, Ddx21, Sik1, Abhd17b, Nploc4, Pf4, Hilpda, Midn, Nucks1, Tmx1, Spcs3, Slfnlnc, Kbtbd2, Errfi1, Rpl14-ps1, Fam107b, Ctss, Gm5643, Ptma, Foxo3, Tmem170b, Bend3, Slc22a3, Cdk8,
Ube2d3, BC052040, Cd69, Zfas1, Bcl2l11, Ptgs2, Ngp, D10Ertd709e, Canx, Igkv8-30, Atf3, Nr4a3, Chmp1b, Mpo, Trim25, Ywhaz, Rbm39, Ect2, Tmem87a, Psat1, Cd48, Cst7, Ptp4a1, LOC100504128, Rpl17,
Gabpb1, Prim1, Csde1, Zbtb18, Etfrf1, Il10, Pcnp, Ppip5k2, Supt16, Lnpep, Nt5dc1, Cd83, A130040M12Rik, Sumo1, Man1a, Sgk1, S100a9, Qrich1, Cnot6l, Nedd8, Slc30a5, Igh-VJ558, Sinhcaf, Septin7, 1110059G02Rik,
Gm13430, Shcbp1, Rnf38, Klhl9, Cox4i1, Hmgb1, Xpo1, H3f3a, Ivns1abp, D2Ertd612e, Oxsr1, Slc2a3, Macroh2a2, Hnrnpf, Rab8b, Uqcrb, Bcl10, Atp6ap2, Fosl2, Hmgb1l, Eef1akmt2, Dkc1, Ddx3x, Chsy1, Ear3,
Suco, Ccdc43, Ptbp3, Ptp4a2, Cbfb, Zfp36l2, Psma5, Nup58, 2310007O11Rik, Skil, Stk26, Hat1, Prelid3b, 130004C03, GM19420, Ctps1, Selenoh, Gm8225, Atp5mc3, Rap1b, Pik3r1, Tab3, Tmx3, 5330403D14Rik, Mzt1,
Hk2, Pet100, S100a11, Aimp1, Psmd6, Jun, Magoh, Ccnl1, Pbdc1, Irf1, Ikzf1, Wfdc17, Vbp1, AW112010, Tsc22d1, Hccs, Cytip, Tma7, Mrpl24, Cmpk1, Lbr, Vldlr, Cct8, Zbtb11, Trim30a

Down-regulated or lower (175):
5830408B19Rik, 5830436I19RIK, Ago1, Aldh1a1, Ap2m1, Atp5pf, B2m, Cct2, Cd81, Cfl1, Chaserr, Cited2, Ckap4, Clint1, Cln6, Cmc2, Cops8, Cops9, Coq8a, D3Ertd34e, Dad1, Dvl1, E430024I08Rik, Eef1a1, Eif3i,
Elob, Entpd4, Erdr1x, Ero1a, Fen1, Fhip2b, Foxo4, Ftl1, Furin, Gata2, Gdpd3, Gltp, Gm10335, Gm10401, Gm10709, Gm16409, GM19586, Gm2a, Gm7536, Gmfg, H2-L, H2-T23, H2ac23, Hdgf, Ifitm1,
Ifitm3, Ift140, Ighg1, Iglc2, Iglc3, Il27ra, Itm2b, Kansl2, Kmt2a, Krt18, LOC100503055, LOC100503721, LOC100504949, LOC630855, Lrrc8a, Lsm14b, Lst1, Luc7l3, Ly6e, Man1c1, Mfap1a, Mid1ip1, Mknk2, Mob3a, Mrfap1,
Mrpl52, Myl10, Ndn, Ndufb11, Ndufs7, Nop53, Nudt3, Otud1, P4hb, Pacsin2, Pebp1, Pfn1, Pgd, Pkig, Ppp2r1a, Ptk2b, Pttg1ip, R3hdm4, Rexo1, Riox1, Rnf40, Rpl10, Rpl10a, Rpl13, Rpl14,
Rpl15, Rpl17-ps10, Rpl17-ps9, Rpl18a, Rpl21, Rpl23, Rpl23a, Rpl24, Rpl26, Rpl27a, Rpl28, Rpl3, Rpl31-ps12, Rpl31-ps17, Rpl35, Rpl35a, Rpl36, Rpl36al, Rpl36a, Rpl37a, Rpl38, Rpl39, Rpl4, Rpl7, Rplp2, Rps13,
Rps16-ps2, Rps17, Rps18-ps6, Rps20, Rps23, Rps24, Rps25, Rps26, Rps27rt, Rps28, Rps29, Rps4x, Rpsa, Rragc, Rsl1, Selenop, Senp3, Sh3bp5l, Slc35e3, Smpdl3a, Snx17, Socs3, Stmn1, Tax1bp3, Tbc1d2b,
Tek, Tigd3, Tmcc2, Tmem176a, Tmem176b, Tmem40, Tmem71, Tomm34, Tprg1l, Trim28, Trim65, Tspan13, Twnk, Txnip, Uba52, Ubl7, Uqcc3, Urod, Vdac1, Wdfy2, Ybx3, Ywhae, Zfp384, Zfp422

Set: Foxo1 KD mouse GSE6623 sample 504
Study: GSE6623
